Organism: Homo sapiens
Source: Enrichr library Disease Perturbations from GEO
Set type: genes differentially expressed in disease samples or models against controls
Resource: http://www.ncbi.nlm.nih.gov/geo/

Up-regulated or higher (228):
AKR1C1 COL11A1 TMSB10 TUBA4A EEF1A1 ACLY PAPSS2 PLIN2 PKD1P1 ISG15 PCDH18 ITM2B RND3 RPS24 ELK3 MSMO1 LOC100131564 APP LOC728061 HSPB1 USP32P2 TUBA1C MXRA5 VEGFA ELL2
PFKFB3 CCN2 C11orf96 PRUNE2 STK38L LMAN1 KLF4 COMP TAGLN2 FMOD GMNN SNAPC1 COL5A1 MMP3 ABI3BP COL6A3 PTMAP5 TMA7 NFKBIZ HUWE1 LOC100509635 ITGA10 TGFBR1 POSTN COL3A1
RPS4X XIST BIRC2 SERPINA5 SMIM3 GAPDH LUM HSP90AA1 GOLGA4 RPL37A NACA4P RPS2 FGFBP2 CRYAB RPS23 DUSP1 ZNF721 MT-ATP6 RPL41 HSPA1B TUBA1B GCH1 ITGA5 KTN1 GLUL
RPS5 KLF9 TNC SH3BGRL3 BTG1 COL1A1 TREM1 CHSY1 EEF1A1P9 ADAMTS1 TXNIP VGLL4 STAG2 MGP NBPF14 NEAT1 DUSP4 SLC39A14 MXI1 SERPINA1 CLU AOX1 SAT1 ID1 PCOLCE2
RPL35 RPS20 GPC6 VIM ALCAM GBE1 RPS18 SERPINA3 SLC20A1 ENO1 NEK7 COL8A1 DYNLT3 SNAI2 CCN1 MALAT1 THBS1 SLC38A2 TIMP2 ZFAND5 SLC25A37 COL1A2 LTBP1 SCRG1 TRMT112
MT-CO1 FKBP10 PTGER2 CEBPD TGFBI HOXC6 HIF1A CKS2 AKR1B1 SRPX MAFF ADM LGALS1 HK1 DCAF6 UBC GJA1 LOX FN1 SACS CDR2 PSAP RPS3 INSIG1 CA12
BCAT1 RPL39 CCDC3 ACTB RPL9 ERRFI1 RPL28 NOTCH2NLA CLIC4 SRSF11 ZFP36 MSN LAMB2 CCN3 CDK2AP1 IL1R1 PLS3 PDLIM5 COL12A1 HILPDA PRELP PLPP3 PLAGL1 UAP1 PRRX1
S100A10 RHOB DCN ACTG1 SEM1 CYBRD1 CTSB LNX1 CD109 COXFA4L2 TPT1 PGM1 HSP90B1 COL2A1 SEC23A CEBPB RPL24 ID2 ALDOA CYP1B1 PKM TNFAIP3 SERPINE1 RPL27 P4HA2
IRF2BP2 SOX9 CDO1 CCDC80 IFIT3 NFKBIA HSPA1A BCL6 GLRX TWIST1 S100A4 LDHA ID3 YWHAQ VCAN FBN1 RGS2 MT-ND4 RPL23A ACAN PLOD2 IFIT1 TTC3 RPN2 SULF2
CYB5R3 MT1HL1 RPS26

Down-regulated or lower (371):
ACSL1, ACTA2, ACTN1, ACTR10, ADH5, ADSL, AEBP1, AMIGO2, AMZ2, ANGPTL7, ANXA2P2, ANXA5, AP2M1, AP2S1, APCDD1, APEX1, ARMCX6, ARPC2, ARPC3, ARRDC4, ASAH1, ASNS, ASPN, ASS1, ATF4,
ATP5F1E, ATP5MG, ATP5MJ, ATP5PD, ATRAID, BASP1, BLOC1S2, BOD1, BTF3, C15orf61, C1QBP, C1R, CAMTA2, CAPNS1, CCN4, CCN5, CCNG1, CD63, CD99, CDH11, CDIPT, CDK4, CDKN1A, CEMIP, CHAC1,
CHCHD2, CIAO2A, CILP2, CLEC3B, CLTA, CNIH1, COL4A1, COL4A2, COL6A2, COL8A2, COMMD3, COMMD6, COPS5, COX4I1, COX6A1, COX6C, COX7A2, COX7A2L, COX8A, COXFA4, CPE, CREG1, CSRP2, CTHRC1, CTSK,
CUTA, CYTOR, DDIT3, DDIT4, DDX1, DECR1, DKK1, DPM1, DPT, DSTN, DYNLL1, DYNLT1, EDF1, EEF1B2, EEF2, EFEMP1, EFEMP2, EID1, EIF2S2, EIF3D, EIF3E, EIF3F, EIF3G, EIF3H, EIF4A1,
EIF4EBP1, ELN, EPB41L4A-AS1, EPDR1, EPS8, ERH, FADS3, FAIM, FBLN5, FHL1, FHL2, FMO2, FOLR1, FTH1, GABARAP, GARS1, GAS5, GAS6, GNG5, GPM6B, GPNMB, GPX1, GPX3, GPX4, GPX7,
GPX8, GTF3C6, H19, HAX1, HEBP1, HERPUD1, HINT1, HLA-A, HLA-B, HLA-C, HLA-G, HMGB3, HMGN1, HMGN2, HMOX1, HSPA5, HSPA8, IARS1, IFITM2, IFITM3, IFNGR2, IGF2, IGFBP3, IGFBP4, IGFBP7,
ISCU, ITGA11, ITGAE, ITGBL1, JTB, KARS1, KLF10, LAMTOR1, LAPTM4A, LBH, LDHB, LEP, LINC00968, LOC100505584, LOC100508342, LOXL1, MARCKS, MARS1, MEST, MFAP2, MFAP4, MIR1244-3, MMP2, MMP7, MORF4,
MORF4L1, MRPL15, MRPL3, MRPL32, MRPL33, MRPL36, MRPL51, MRPS24, MT-CO3, MT-ND2, MT-ND3, MT1E, MT1F, MT1G, MT1H, MTCH1, MTHFD2, MTX1, MYL12B, MYL9, NACA, NARS1, NBL1, NDFIP1, NDN,
NDNF, NDUFA1, NDUFA12, NDUFA13, NDUFB5, NGRN, NIPSNAP3A, NME1-NME2, NME7, NOP10, NOP53, NPC2, NPR3, NRBF2, NRN1, NUPR1, NXN, ODC1, OLFML3, OST4, PABPC4, PARK7, PCBP1, PCK2, PCOLCE,
PDGFD, PDLIM2, PEA15, PENK, PFDN5, PFN1, PFN2, PGRMC2, PHB2, PHGDH, PLA2G2A, PLAU, POLR2L, POMP, PPA1, PPIC, PRDX4, PROS1, PSAT1, PSMA1, PSMA4, PSMA6, PSMB1, PSMB4, PSMB5,
PSMC5, PSMD10, PSMG1, PSMG2, PTP4A1, PTP4A2, PTX3, PXDC1, RAB5IF, RABAC1, RACK1, RAN, RAP1B, RAP2A, RBM4, RCN1, RGCC, RNASEK, RNF11, RNF181, RPL12, RPL13A, RPL18AP3, RPL19, RPL22,
RPL22L1, RPL23, RPL26, RPL26L1, RPL29, RPL31, RPL36, RPL36A, RPL36AL, RPL4, RPL7A, RPL8, RPLP0P6, RPS14P3, RPS27L, RPS4Y1, RSL24D1, RSPO3, S100A11, SAA2, SARS1, SEC11A, SELENOM, SELENOP, SERINC1,
SERPING1, SERPINH1, SHMT2, SLC1A5, SLC25A5, SLC25A6, SMIM19, SMIM26, SNHG16, SNHG29, SNHG6, SNHG8, SNRPD2, SPCS1, SPCS2P4, SRM, SRP14, SRP19, SRP9, SSR4, STC2, STRAP, STX17-AS1, SUB1, SUMO2,
SYNC, TAGLN, TARS1, TAX1BP3, TBCA, TCEAL4, THBS2, THBS3, THY1, TIMM8B, TIMP1, TMBIM4, TMBIM6, TMEM119, TMEM126A, TMEM147, TMEM14B, TMEM14C, TMEM200A, TMEM258, TMEM98, TMSB4X, TNFAIP6, TNFRSF12A, TOMM7,
TPD52L1, TPM1, TRAM1, TRIB3, TUBA1A, TXNDC12, UBA52, UFC1, UNC50, UQCR10, UQCRB, UQCRFS1, UQCRQ, UXT, VAT1, VCAM1, WNT5A, XPOT, YBX1, YIF1A, ZFAS1

Gene list: osteoarthritis DOID-8398 human GSE16464 sample 751
Study: GSE16464
